Organism: Homo sapiens
Source: Harmonizome dataset LINCS L1000 CMAP Signatures of Differentially Expressed Genes for Small Molecules
Set type: small molecule perturbation
Association: gene-small molecule associations by differential expression of gene following small molecule perturbation
Measurement: gene expression by L1000 assay

Increased expression (47):
1060P11.3, ATF3, BAG3, BCL6, CCR7, CKS2, CREM, DNAJB1, DSP, DUSP1, EGR1, EGR3, EMX2, FAS, FGFR2, GADD45A, GADD45B, GATA3, HAL, HEPH, HES1, HMOX1, HOXA10, HSPA1A, HSPA2,
HSPA6, HSPH1, HTATIP2, IER5, IFI44, IFI44L, KIF5C, KLF4, KRT14, LBH, MAOB, MYC, MYLK, NOTCH3, NR4A3, PRR15L, RGS2, SERPINH1, ST6GALNAC2, TBX3, TGFBI, ZFP36

Decreased expression (15):
CPE, FABP4, CSGALNACT1, DDX47, CD9, SPP1, H1-2, NFKBIA, CREB1, THAP11, FHL1, MAGEA3, MMP12, ARHGDIB, HLA-DQA1

Set: BRD-A24396574_celastrol_MDAMB231_3_h_3.33_um
